# CPC006 A549 24H-BRD-K28907958-11.1

Organism: Homo sapiens
Source: Enrichr library LINCS L1000 Chem Pert
Set type: genes differentially expressed after treatment with a drug or compound
Resource: https://clue.io/

Up-regulated or higher (101):
IKBKB, FZD3, ARID5B, DPM2, EOLA1, CNPPD1, CCDC106, HSPA1L, PRX, AP2S1, FOXC2, LAP3, ETAA1, COL1A1, ALG12, NOL3, ILK, AMDHD2, COL4A3, ATXN10, CA4, ATRAID, DLEC1, PKP3, ARHGAP22,
TAF1A, ETV2, EMC7, SPAG7, APEH, GULP1, UBQLN2, EZR, CTAGE11P, ARHGAP28, CLN5, HDAC6, SLC5A6, CAV2, AQP1, IL21R, CYLD, ID2, CRX, ACTR1A, CEP72, TAX1BP1, P4HA2, SH3BP5, AK2,
CYP3A43, COL19A1, TATDN2, COPZ2, UTP14A, WSB1, FFAR2, ADCYAP1, NOS3, SYK, JPT2, ARSD, ADD1, CEP83, IKBKE, ACOX3, SGF29, AURKA, STK10, DICER1, BHLHE40, VWA7, ARHGEF3, RAP1GAP, RAD50,
ATXN2L, CLDN7, CCND1, ASMT, CDH3, ADCY2, ABI2, FOXM1, EI24, ASIC2, ARHGAP19, CCHCR1, DNAH6, APOE, ASAP3, ADM, PPP1CC, RAC2, ERAP1, TP53, NOP14-AS1, ATP1A1, ATP2B1, CCL18, CCR9,
CARMIL1

Down-regulated or lower (139):
ACOT13 ACTB ADAM5 ADAMTS7 ADGRB1 ADGRB3 ADGRE3 ADGRG1 AGGF1 AKR1C1 ALDH6A1 AMD1 AMH ANKRD2 ANKRD36BP2 AP4S1 APAF1 APOA1 APOOL APPBP2 ARHGDIB ARMC8 ARSB ARSL ASB1
ASTN1 ATP5MJ ATP6V0A1 ATP6V1D ATP8B4 B4GALT4 B4GALT7 BAD BAHD1 BCAT1 BMAL1 BTN3A1 C2CD2 C6orf62 CALU CCT5 CD47 CD84 CD86 CDC14A CDC16 CDH18 CDK16 CDKL3 CDKL5
CENPA CES3 CIB2 CIC CLEC5A COA1 COL4A6 COL5A1 CRB1 CRISP3 CRK CYP1A1 CYP2D6 DAXX DBN1 DCAKD DDX27 DEGS1 DHRS2 DHRS7B DLGAP5 DLX4 DNAJC4 DOCK6 DPP4
DPY19L1 DUSP3 EED EIF4G1 ELMO1 FBXO2 FERMT2 FMO2 FOLH1 FRAT1 FRAT2 FUBP1 GABRG2 GFI1B GGTLC2 GK GMIP GNAS GNB3 GNG11 GPATCH3 GPLD1 GPR25 GPX7 GRK3
GTF2A1 GUCY1A2 H2AC8 H2AZ2 H2BC5 HIF1AN HROB IL1B JMJD6 LAGE3 LRRC41 LSR MYL9 NALF2 NENF NIBAN1 NRAS NTRK2 OGDH OXCT1 PAF1 PIP4K2B PLEKHH3 PRB1 PSME2
PTPRC PUM2 RAB27A RPL39L RPN1 SACK1E STAT5B TEAD3 TFDP1 TIMM17B WASF3 ZC2HC1C ZSCAN18 ZSCAN2
